# RAB33A

Organism: Homo sapiens
Source: Harmonizome dataset LINCS L1000 CMAP CRISPR Knockout Consensus Signatures
Set type: gene perturbation
Association: gene-gene associations by differential expression of gene A following perturbation of gene B
Measurement: gene expression by L1000 assay

RAB33A, member RAS oncogene family. The protein encoded by this gene belongs to the small GTPase superfamily, Rab family. It is GTP-binding protein and may be involved in vesicle transport. [provided by RefSeq, Jul 2008] (NCBI Entrez Gene Database, 9363)

Increased expression (250):
MAP7 COPS7A PTK2 FIS1 FGFR3 CDC20 S100A12 SMC1A KIF20A RAD23B PLK1 PRC1 SORL1 HBB CCNA2 DHCR7 XPO7 OLFM4 DLGAP5 GSTA1 NEK2 FOXM1 RETREG1 EPCAM IMPA2
UBE2S GALNT3 ETS2 ENO2 AHSP ESRP1 LIG1 SPINT2 ATP8A1 HMGCS1 MNDA BANK1 PBX1 CYTH1 SELL CENPF GRB14 IGFBP4 FASN INSIG1 GNAQ FCN1 PRDX2 SRSF1 CEACAM6
SMC2 SEPHS1 PBK HMMR PRMT1 GANAB SCD CDH1 DEPDC1 GRIA2 CA2 ASPM FNBP1 SLC37A4 MS4A3 CDCA3 OLFM1 LGR5 IRF8 CPOX TOP2A GSTA4 CIT RFC5 IGFBP2
KIF18B P4HB NUSAP1 PDAP1 MCM2 ASF1B MYO1D AKAP7 ZNF274 RNF130 ARG1 MELK TTK ENPP2 CCR2 H1-10 KIF1B SHTN1 MYO5C PAK1 CAPNS1 GALNT12 AGR2 SPOCK2 HHEX
LTF SLC25A37 KIF23 SLC4A1 FGF13 CPVL AMD1 HMBS PTCH1 NUCKS1 TPX2 CCL19 CADPS2 HMGB1 TJP2 KIF15 CDH3 TFF1 SERPINA1 TAF15 SEPTIN9 ECPAS TENT5C OTULINL RMI1
ALAS2 ANXA6 TRMT5 TFDP1 CST3 SKP2 LANCL1 TNFSF13B CALML5 RXRA SIAH2 POLE2 H2AX NRGN CEP55 PRPF19 RPS5 GZMK TNS1 IMPDH2 ECT2 VCP PSIP1 NCAPH NCAPG2
CCR7 SPAG5 USP7 DAPK1 IDI1 UGT2B17 SLC27A2 SLC2A4RG MS4A6A DUT LTA4H PFKL NFATC3 SEMA4D BIRC5 SLC15A2 JCHAIN RAPSN CCNB2 MSMO1 OIP5 RAB25 EPAS1 BCLAF1 SORD
ACTB RAD23A RACGAP1 CDS1 SLC6A8 ALDH2 BUB1 KANK2 LMNB1 CDKN3 HSDL2 MCM5 POU2AF1 MYCL FABP1 SET PRKDC KIF4A HMGB3 CPA3 TACC3 VRK1 LBR MKI67 SNX5
AP2M1 IARS2 MTHFD1 TIMELESS FBXO5 MDFIC P2RY13 NCBP1 ICMT CENPE TNC CDC6 UBE2G2 CENPU TARBP1 CST7 GINS1 GPR18 CDT1 SERPINB9 CPS1 UNC13B OGDH DBF4 RHOA
BCL11B HELLS EML4 CTSH MCOLN1 EIF2AK2 DMTN FRAT2 FEN1 CKS2 FBXW2 CLC ELP1 PRPF4 SERBP1 HSP90B1 SDC1 PRIM1 RAB38 RAB20 LMNB2 APOBEC3B FUS EPB42 TMEM63A

Decreased expression (249):
CHAC1, ATF3, MT1X, IFI27, IFI6, RTN2, TM4SF1, TIMM22, HSPA1A, CXCL8, SSBP2, CRYAB, SERPINB2, GSTM3, KRT14, AZGP1, POSTN, COL3A1, ISG15, MT1G, MVP, ASS1, TNNT1, MT1HL1, LCP1,
MT1E, KRT23, HS2ST1, STC2, MX1, PDHX, NUPR1, ANXA1, SCGB2A1, GADD45A, APOD, ECM1, MT2A, SNAI2, POLR2D, H2BC12, COL5A2, MT1H, BIK, COL11A1, CDKN1A, PENK, MT1F, AKR1C2, DHRS2,
THBS2, DCN, PRKAR2B, TUBB2A, TUBB2B, IL1R1, COL6A3, RPS4Y1, SCGB2A2, CCL20, IFIT1, UBE2L6, MME, HOMER1, GPNMB, PEG10, GJA1, DDX3Y, IFI44, EIF1AY, PTN, IFIT3, HDAC9, NRCAM, IER5,
FHL2, DNAJC12, KRT5, GPR137B, PDGFRA, SFRP4, VNN1, IFI44L, SERPINA5, KDM5D, SCGB1D2, SPINK1, SPATA20, OLFML3, PRSS23, GBP2, FN1, TUFT1, MAFF, RALA, CCN2, CTSA, HMOX1, SRPX, COG7,
PLAAT3, CIDEC, SLC7A11, BST2, RGS4, NEU1, RAP1B, FADS3, ATP2B1, IFRD1, FST, MEIS2, SOCS2, GAPDH, DDIT3, CYB5R1, CFB, MXRA5, CTH, PMAIP1, CA12, IGF2BP3, MMP19, LHFPL2, SSPN,
DKK1, ISG20, WSB1, NRIP3, TGFBR3, AKR1C1, SP100, PLEKHM1, PPP1R3C, H2AC6, PHLDA2, ACTA2, CALB1, LY96, ZMAT3, EMP1, SRPX2, ROBO1, TRIM22, NNAT, G0S2, INPP4B, RRAGD, OXTR, MGLL,
RPS27L, PBX3, PARP12, PELI1, DDR2, ANK2, TENT5A, HTRA1, SGCE, TIMP2, ITGAV, H2BC5, FTH1, VWA5A, KRT15, COCH, BRINP1, HSPB8, MCTP1, AKR1B1, MYOF, QPRT, PFKFB3, MT1M, F2RL1,
SMARCD3, PPP1R15A, GABRP, PEG3, NIBAN1, AHNAK2, GLOD4, CHI3L1, CKM, SAT1, CLTB, LIMK2, METRN, ZEB1, ABAT, RTP4, CCL2, RGCC, SMYD3, YPEL5, TAP1, DNAJB2, JUNB, FOSB, GOLT1B,
TMEM45A, PAMR1, IRF7, LIF, ETV5, TES, ADAM9, TSPO, SLC2A10, TFPI, MAP1A, CLEC2B, CTSZ, RRAGC, AKAP12, RCAN1, TNFSF4, MMP7, RELN, TENM3, PPIC, HSPA6, PAPSS2, JAG1, MIR22HG,
IDS, LIMS1, CTBS, SCN3A, SST, RND3, SERPINE1, BCAT1, BEX4, ADAMTS2, CYP17A1, COL1A2, TNFRSF10B, S100A11, MUC5AC, SCUBE2, ARHGEF2, NAV3, PITX3, DNAJB1, DSP, ZNF415, CTSK, LAMA2

Link: https://ncbi.nlm.nih.gov/gene/9363
